Organism: Homo sapiens
Source: Enrichr library LINCS L1000 Chem Pert Consensus Sigs
Set type: genes differentially expressed after treatment with a drug or compound
Resource: https://maayanlab.cloud/sigcom-lincs/#/Download

Up-regulated or higher (247):
ABCA8, ACAA2, ACP5, ACSL1, ADA, ADGRG2, ADGRL2, ADH1B, ADIPOQ, AKAP12, AKR1C2, ALDH1A3, ANPEP, ANXA4, AOC3, APOD, ARL5A, ASPH, ASPN, ASS1, AURKB, BRD4, BTBD3, C1R, C1S,
C7, CADPS2, CASP2, CBLB, CCL20, CCL8, CCNB2, CCNE1, CD1E, CD2AP, CD36, CD38, CD58, CD93, CDC20, CDH5, CEBPB, CEP170, CFB, CFH, CFI, CHI3L1, CHRDL1, CHST2, COL14A1,
COL15A1, COL1A2, COL3A1, COL6A3, COMP, COX7A1, CP, CRNKL1, CSF2RB, CTNS, CTSZ, CXCL11, CYP1B1, DCN, DEPP1, DHRS3, DLC1, DMD, DNM1L, DOCK4, DPT, DTL, ECM2, EDNRB, EFEMP1,
EFNB2, EOGT, EPB41L4B, EPCAM, EPHA3, EPS15, ESF1, ETNK1, FABP4, FERMT2, FOXO1, FPGS, FXYD3, FXYD5, FZD7, G0S2, GABARAPL1, GABRP, GALNT12, GAS1, GATA6, GIMAP6, GMPR, GNA11, GPC3,
GPRC5B, GSTO1, HLA-DPB1, HLA-DRB1, HOXA5, HSD11B1, HSPA2, HSPB7, ICAM2, IDH3B, IDO1, IFRD2, IGLL1, IL13RA1, IL1R1, KCTD12, KIF14, LAMA4, LAP3, LBP, LCK, LDB3, LGR5, LIMCH1, LPAR6,
LRRC8B, LTF, LUM, LYZ, MAGEA12, MAGEA3, MAGEA6, MANSC1, MARCKSL1, MARCO, MCAM, MCM10, MCM6, MDK, MECOM, MEOX2, MFAP5, MGP, MKNK1, MLXIP, MME, MMP1, MMP9, MOXD1, MSL1,
MT1M, MTPAP, MX1, MXRA5, MYBPC1, MYH11, MYH2, NEFH, NELL2, NIT1, NLGN4X, NMI, NTS, OGN, PAGE4, PCNA, PCOLCE, PDZRN3, PEPD, PLAAT4, PLBD1, PLCB1, PLN, PLPP3, PLTP,
PMP22, POLD3, POLR2I, POSTN, PRR5, PSMB2, PTER, PTGIS, PTPRM, PYROXD1, RARRES1, RBMS1, RBP1, RCAN2, RELN, RHOBTB1, RNASE1, S100A9, SAMSN1, SERPINF1, SERPING1, SINHCAF, SLC16A5, SLC22A3, SLFN12,
SLIT2, SMAD1, SNTB2, SNX5, SOAT1, SORBS1, SPINK1, SPRED2, SRPX, STAM, STAT5A, STK26, STUB1, SUV39H1, SV2B, SVIL, TASP1, TAX1BP3, TBC1D31, TGFBR3, TGM2, THBS2, TMEM131L, TMEM185B, TMPRSS3,
TMX4, TNFAIP6, TNNC2, TPSAB1, TPSB2, TRIB2, TRPS1, TSPAN8, TSPYL5, TTK, TYMS, UBE2C, UBQLN2, USP13, VANGL1, VWF, WTAP, XAF1, ZCCHC2, ZMYM2, ZNF423, ZNF593

Down-regulated or lower (241):
KCNF1, CAPG, CEACAM5, MALL, RNASE3, SPINK5, L1CAM, SCNN1A, DLG5, SPRR3, RHCG, KRT1, CSPG5, KRT5, EZR, SPRR2B, IGFBP4, TMEM255A, GRINA, ACAT2, C1QL1, MEIS1, SLC39A6, SGK1, VCP,
CLCA1, FCGBP, PDCD4, DNM1, TSPAN12, RAB11FIP3, HMGCS2, ZBTB18, CA10, KLK12, ALDH3A2, SUSD4, NAP1L1, GRHPR, NBPF10, TMPRSS11D, CDH2, DKK3, HDGFL3, ALDH5A1, PITX1, TM4SF1, GPM6A, ILK, NOVA1,
GBF1, PCYOX1L, TAGLN2, ANXA2, NRXN2, BAALC, NOX1, DNAJC12, MARCKS, F2R, RPL36AL, TATDN2, RASSF4, RNASE2, MYH14, S100A10, RUBCNL, UQCRB, HSD17B4, IGF1R, CD44, TFPI2, CAST, PKM, NCAN,
CXCL8, KHDRBS3, IFT57, ERMP1, NTRK2, FGFBP1, S100A2, MAPT, CRNN, PIP, NPDC1, MYOF, KLHDC8A, CRIP2, TPD52, MSX1, PEA15, ESR1, OLIG2, CREB3L2, PF4, DLL3, STX1A, FERMT1, GFAP,
F2RL1, ANXA6, CTSG, ETV1, SEL1L3, MED13L, ID3, CX3CR1, MAP7, PAMR1, S100A11, ZNF160, TUBB2A, SLC7A5, RASSF2, PGGHG, ZNF721, SCGB2A1, OXTR, MTA1, SORL1, SCD, PERP, PMP2, GABBR1,
NETO2, BEX1, DKK4, TGM1, AREG, PXMP2, SRGN, ZBTB38, CORO1A, ATN1, SIK1, TLN1, KRT6B, SERPINB5, PEG3, AHNAK, PILRB, OS9, ALCAM, SLC22A17, TRPM4, TGFB1, RAB32, FCRL2, SLC2A5,
AGT, SPTAN1, HACD2, TSPAN5, TNK2, TRAM1, EPX, AP3S1, ELL2, BASP1, AQP3, HMOX1, LGALS1, PGD, CTNND2, NRCAM, TFF3, STAR, RNF167, ZDHHC11, CELSR2, LOXL1, OXA1L, NDFIP1, TFF1,
RELB, ABLIM1, DIP2A, CREB3, ASCL1, BCL11A, PAN2, TRIM29, FBN2, HOPX, KRT6A, G3BP1, BAG1, KRT13, FASN, RTL8C, CALML3, CRMP1, EBNA1BP2, SCGB2A2, CD37, SERPINE2, PHLDA1, SPRR1A, UNC13B,
P4HB, CORO1C, CNN2, PCCA, DACH1, XBP1, TMEM9B, BEX3, XYLT1, ID1, SPATS2L, PPP1R3C, IL6ST, SERPINB2, OMG, MAN2B1, PTX3, TBX3, ADD3, CEACAM6, ATP8B1, SARAF, CLDN3, DSG3, RGS1,
ZYX, LRP4, PPA1, PPBP, MAPKAPK2, GREB1, MTHFD2, PALLD, KDELR1, MBOAT7, ANKRD28, FGFR3, MS4A3, MPO, SHC1, TMED10

Gene set: Aminoresveratrol
